Genes Down-Regulated In iSPNs Of 6 Mon HdhQ170 Vs HdhQ20 PMID32681824
Homo sapiens, Enrichr library HDSigDB Human 2021

Study: PMID:32681824
Set type: gene signatures collected for Huntington's disease research
Resource: https://www.hdinhd.org/

Genes (1360):
AAR2, ABCC12, ABCF1, ABCG1, ABHD8, ABI1, ABI2, ABI3BP, ABLIM2, ACAA1, ACAP3, ACD, ACOX1, ACTA1, ACTN1, ACTR8, ACVR1C, ACVRL1, ACY1, ADAM22, ADAMTS15, ADAMTSL5, ADAR, ADCK1, ADCK5,
ADCY5, ADD1, ADD2, ADGRB1, ADGRB2, ADGRL1, ADIPOR1, ADORA2A, ADRA2B, AFF3, AGAP2, AGAP3, AGFG2, AGGF1, AGK, AGO2, AGO4, AGPAT1, AGRN, AHCYL1, AHDC1, AIMP1, AJAP1, AK1, AKAP9,
AKT1S1, ALCAM, ALKBH7, AMPD2, ANAPC2, ANAPC7, ANKK1, ANKRD13A, ANKRD35, ANKRD50, ANKRD63, ANKS1B, ANKS6, ANO3, AP1AR, AP1S1, AP2A1, AP2A2, AP2B1, AP2S1, AP3D1, APEH, ARAF, AREL1, ARF5,
ARFRP1, ARHGAP1, ARHGAP20, ARHGAP32, ARHGAP33, ARHGDIA, ARHGEF12, ARHGEF37, ARHGEF9, ARIH2, ARL15, ARL3, ARMC1, ARNT2, ARPC1A, ARPC2, ARPP19, ARPP21, ARRB1, ARRB2, ASB2, ASPHD2, ATF6, ATG12, ATG13,
ATG2A, ATG9A, ATM, ATP2A2, ATP2B1, ATP2B2, ATP8B2, ATP9A, ATXN1, ATXN7L1, ATXN7L2, B3GALT6, B3GNT2, B4GAT1, B9D2, BABAM1, BAG5, BAG6, BAIAP2, BAP1, BAZ1B, BBS2, BCCIP, BCDIN3D, BCKDHA,
BCL11B, BCR, BEND7, BICD2, BLVRA, BLVRB, BMS1, BRMS1, BRSK1, BTRC, BUD23, C2CD2L, C2CD5, CA11, CABP7, CACNA1E, CACNA1I, CACNA2D3, CACNB1, CACNB2, CACNG2, CACNG3, CACTIN, CALM1, CALM2,
CALM3, CALN1, CALR, CALY, CAMK1, CAMK2B, CAMK4, CAMKK2, CAMKV, CAP1, CAP2, CAPRIN1, CARM1, CBR3, CBX3, CCDC106, CCDC12, CCDC134, CCDC137, CCDC149, CCDC28B, CCDC71, CCDC80, CCDC85B, CCDC92,
CCM2, CCNG2, CCT7, CD164L2, CDC34, CDC37, CDC42BPB, CDCP1, CDH13, CDIN1, CDIP1, CDK10, CDK16, CDK20, CDK5R2, CDKL5, CEBPA, CELF1, CELF3, CELF5, CEP104, CEP126, CEP57L1, CEP76, CEROX1,
CFAP410, CHCHD10, CHCHD5, CHCHD6, CHD4, CHD8, CHI3L1, CHKA, CHMP2B, CHMP3, CHMP7, CHN1, CHORDC1, CHRD, CHRFAM7A, CHRM3, CHRNA7, CHST1, CHTF8, CIC, CISD1, CISH, CIT, CITED4, CKB,
CKMT1A, CKMT1B, CLEC16A, CLIP4, CLK3, CLPP, CLPTM1, CLSPN, CLSTN3, CLVS1, CMYA5, CNOT11, CNPPD1, CNPY3, CNR1, CNST, CNTN4, CNTN5, CNTNAP1, COBL, COCH, COG1, COG4, COMMD9, COPS7A,
COQ2, COQ4, COQ9, CORO2B, COX4I1, CPNE5, CPNE9, CPSF1, CRACDL, CRCP, CREG2, CRIP2, CRLF2, CROCC, CRTC1, CRY1, CTCF, CTDNEP1, CTNNA1, CTNNBL1, CTSZ, CTTN, CTTNBP2, CTXN1, CUL9,
CX3CL1, CXXC1, CYFIP2, CYLD, CYP2S1, CYP2T1P, CYP46A1, CYREN, CYSTM1, CYTH2, DACH1, DAG1, DAGLA, DAGLB, DAPK1, DARS1, DBN1, DCAF6, DCAF8, DCAKD, DCLK2, DCLK3, DCTN1, DDA1, DDHD1,
DDI2, DDIT3, DDIT4L, DDX17, DDX19A, DDX19B, DDX24, DDX28, DENND11, DEPTOR, DERPC, DESI1, DGKB, DGKH, DGKI, DGUOK, DHRS13, DHRS3, DIAPH1, DIDO1, DIRAS2, DIS3L2, DLG4, DLGAP2, DLGAP3,
DMAC2, DMTF1, DMTN, DNAAF19, DNAH1, DNAI4, DNAJA4, DNAJC11, DNAJC13, DNAL4, DNASE1, DNPEP, DOCK3, DOCK4, DOK4, DPH1, DPM1, DPP9, DPY19L3, DRD2, DRP2, DTYMK, DUSP12, DUSP14, DYM,
DYNLL1, DZIP3, E4F1, EBNA1BP2, EEF1A2, EEF1AKMT1, EEF1D, EEF1E1, EEPD1, EFCC1, EFEMP1, EFNB3, EFR3B, EGLN2, EGR1, EGR3, EHBP1L1, EHMT2, EIF3B, EIF3K, EIF4A3, EIF4H, EIPR1, ELAPOR1, ELMO1,
ELMOD1, EMC3, EML1, ENC1, ENKD1, ENOPH1, ENPP5, EPB41L1, EPHB2, EPHB3, EPYC, ERCC4, ERF, ERMARD, ESRRA, ETNK1, ETV5, ETV6, EXOC8, EXOSC10, EXOSC5, EXT2, FAM114A2, FAM13B, FAM149A,
FAM163B, FAM222A, FAM43A, FARSA, FBF1, FBXL16, FBXL21P, FBXL3, FBXL6, FBXO32, FCHO1, FGF13, FGF3, FGFR1OP2, FHIP1B, FHIT, FIG4, FKBP2, FKBP8, FLYWCH1, FMNL1, FN3K, FNBP1L, FNDC5, FOXO1,
FOXP1, FRRS1L, FSBP, FST, FTX, FUNDC1, FXR2, FYRD1, G3BP2, G6PD, GAA, GABBR1, GABRA4, GABRD, GABRG3, GADD45A, GALNT17, GAPDH, GAREM1, GAS2L1, GAS7, GATAD2B, GBF1, GCC2, GCN1,
GDF7, GEMIN8, GET1, GFOD1, GGA3, GIT1, GMPR, GNAL, GNAO1, GNB1L, GNB2, GNB5, GNG10, GNG7, GOLGA4, GOLPH3L, GON7, GP1BB, GPD1, GPM6B, GPR155, GPR158, GPR26, GPR6, GPR83,
GPR88, GPRIN3, GPX4, GPX6, GRIA1, GRID1, GRIK2, GRIN1, GRIN2A, GRIN2B, GRIPAP1, GRM3, GRM4, GRM5, GSG1L, GSK3A, GSKIP, GSTP1, GTF2E1, GTF3C1, GTF3C5, GTPBP6, GUCY1A1, GUCY1B1, H1-2,
H1-3, H2BC10, H2BC11, H2BC21, H2BC4, H2BC5, H2BC6, H2BC7, H2BC8, H3C13, H3C14, H3C15, HACD2, HAVCR1, HBEGF, HDAC11, HDAC2, HDAC4, HDDC3, HDLBP, HEBP1, HENMT1, HEY1, HGH1, HIP1,
HIPK1, HIPK4, HMGA1, HMGCL, HMGXB3, HNRNPC, HNRNPCL1, HNRNPCL2, HNRNPCL4, HNRNPM, HNRNPUL2, HOMER1, HPCA, HPCAL4, HRAS, HRH3, HRK, HSF1, HSP90AB1, HSP90AB3P, HSPBP1, HTR1B, HTR1D, IAH1, IER3,
IER5L, IFT27, IFT57, IFT70A, IFT70B, IFT81, IKBKB, IL11RA, IL17RC, IL2RB, IL34, IMP4, IMPDH1, INF2, INKA2, INPP4A, INPP5J, INPPL1, INTS1, IPO13, IQGAP2, IQSEC1, IRAG1, ISYNA1, ITFG2,
ITGA5, ITGA9, ITGB1BP1, ITPKC, ITPR1, IVNS1ABP, JAG1, JAKMIP1, JCAD, JMJD4, JPH3, JPH4, JRK, KARS1, KASH5, KAT8, KATNA1, KAZN, KCNA4, KCNAB1, KCNAB2, KCNB1, KCND2, KCNH4, KCNIP2,
KCNJ9, KCNK1, KCNK2, KCNQ2, KCNQ5, KCNT1, KCTD1, KCTD17, KDM2A, KDM3A, KDM3B, KDM4B, KDM7A, KHDRBS1, KHDRBS3, KHSRP, KIAA0232, KIAA0319L, KIAA0753, KIAA1191, KIAA1217, KIAA1549L, KIF17, KITLG, KLC1,
KLC2, KLC3, KLF16, KLHDC1, KLHDC8B, KLHL2, KPNA6, KPNB1, KREMEN1, KRT222, KRT9, LANCL1, LDHB, LDLRAD4, LIG3, LMO2, LONP1, LONP2, LPCAT1, LPCAT4, LRIG1, LRRC49, LRRC7, LRRK2, LRRTM1,
LRRTM2, LSM14A, LSM14B, LSM4, LTBP3, LURAP1L, LYNX1, LYNX1-SLURP2, LZTS3, MACROH2A1, MAFA, MAGI2, MAN1A1, MAN2C1, MAP1LC3B, MAP1LC3B2, MAP1S, MAP2, MAP2K1, MAP2K7, MAP3K12, MAP3K14, MAP3K5, MAP6D1, MAP7,
MAPK1, MAPK4, MAPK8IP1, MAPKAPK5, MAPRE2, MAPRE3, MARK1, MARK2, MARK3, MAS1, MAST3, MATK, MBD3, MBNL2, MCTP1, ME2, MED15, MED20, MED25, MED27, MED9, MEF2D, MEIS2, MEN1, MEPCE,
METTL16, METTL17, MFN2, MIEF1, MINK1, MKRN1, MKRN4P, MLF2, MMP17, MOB2, MPRIP, MRAS, MRM2, MRPL23, MRPL48, MRPL55, MRPL9, MRPS17, MRPS18B, MRPS25, MRPS33, MRTFB, MTA1, MTCH1, MTCL1,
MTCL3, MTMR11, MTRFR, MUTYH, MYADML2, MYH10, MYH14, MYH3, MYH7, MYO18A, MYO3B, MYO5A, MYT1L, NAA11, NAA20, NAPA, NAT14, NAT9, NAXD, NCDN, NCKAP1, NCLN, NDFIP2, NDOR1, NDRG4,
NDUFB7, NDUFS2, NDUFS3, NDUFS5, NDUFS7, NDUFS8, NEBL, NECAB1, NECAB2, NEDD4L, NETO2, NEU1, NEU2, NEURL1, NEURL4, NFE2L1, NGEF, NHP2, NID2, NIFK, NIPAL3, NLGN2, NMNAT2, NNAT, NOC2L,
NOLC1, NOMO1, NOMO2, NOMO3, NOS1AP, NPAS2, NPEPPS, NPTN, NPTX2, NR3C1, NRBP1, NRGN, NRIP2, NRM, NRP1, NRXN3, NSG1, NSMCE4A, NT5E, NTAQ1, NTMT1, NUDC, NUDT3, NUTF2, ODAD3,
ODF2L, OGFOD3, OGG1, OPRD1, OSBP, OSBPL8, OTUB1, OTUD5, OTUD7A, OVCA2, OXGR1, PACS1, PACSIN1, PAK1IP1, PAPOLA, PAQR9, PARK7, PARP1, PARP2, PAXBP1, PCBP1, PCDHB5, PCDHGA6, PCDHGA7, PCDHGB4,
PCP4, PCP4L1, PCSK2, PDCD11, PDE10A, PDE1B, PDE1C, PDE4DIP, PDE7B, PDE8A, PDE8B, PDIA6, PDP1, PDPK1, PDPK2P, PDXDC1, PDXDC2P, PDXK, PEF1, PELI2, PENK, PEX14, PEX16, PFKFB3, PFN1,
PGAM2, PGAM5, PGBD5, PGS1, PHACTR1, PHF24, PHYHIP, PI4KA, PIANP, PICALM, PID1, PIGF, PIK3C2B, PIK3R4, PIN1, PIP5K1C, PITPNM2, PKD2, PKD2L2, PKIG, PKM, PLCB1, PLCB2, PLD3, PLD5,
PLEKHH3, PLK2, PLK5, PLPP7, PLPPR4, PLVAP, PMEPA1, PMM1, PNISR, POC5, POLB, POLG, POLR1G, POLR2I, POLR3A, POP5, POR, PPA1, PPHLN1, PPME1, PPP1CA, PPP1R12B, PPP1R12C, PPP1R14B, PPP1R16B,
PPP1R18, PPP1R1A, PPP1R1B, PPP1R21, PPP1R37, PPP1R7, PPP1R8, PPP2CA, PPP2R1A, PPP2R2A, PPP2R5A, PPP2R5D, PPP3CA, PPP4R4, PPP6R1, PRDM2, PRIMPOL, PRKAG2, PRKCB, PRKCE, PRKCI, PRKCZ, PRKD1, PRPF40B, PRRG2,
PRRT1, PRRT2, PSD, PSMA4, PSMD13, PSMD8, PTCD1, PTGES3L, PTK2B, PTK7, PTMS, PTPN11, PTPN5, PTPN7, PTPRM, PTPRU, PUSL1, PXDN, PYGM, QRSL1, R3HDM1, R3HDM2, RAB15, RAB1B, RAB1C,
RAB26, RAB36, RAB5C, RAB6B, RABL6, RAD23A, RAD9A, RALGPS2, RALY, RAMP1, RAP1GAP, RAP1GAP2, RAPGEF1, RAPGEF2, RARB, RASD2, RASGEF1A, RASGEF1C, RASGRP1, RASGRP2, RASL11B, RBBP7, RBFA, RBFOX1, RBM12B,
RBM28, RBM39, RCAN2, RCBTB2, RCE1, RCL1, RCN1, RECQL, RER1, REXO1, REXO4, RFC5, RFLNB, RFNG, RFWD3, RFX4, RGS10, RGS11, RGS12, RGS14, RGS4, RGS7BP, RGS9, RHOB, RHOBTB2,
RIC8B, RILP, RILPL1, RIMKLA, RIN1, RIT1, RMC1, RMND5B, RNF103-CHMP3, RNF113A, RNF149, RNF166, RNF180, RNF185, RNF19B, RNF227, RNF32, RNF34, RNF40, RNF6, RNGTT, ROGDI, RPGRIP1L, RPL11, RPL8,
RPN2, RPRD1A, RPS19BP1, RPS6KA2, RPS6KA4, RPS6KA5, RPUSD1, RRP7A, RRP7BP, RTF2, RXRB, RXRG, RYR1, S100A10, SACK1D, SAFB2, SAMD1, SAMD11, SBF2, SBK1, SBNO1, SCARB1, SCLY, SCMH1, SCN2B,
SCN4B, SCNM1, SCPEP1, SCRN1, SEC13, SEC14L1, SEC24C, SEL1L, SELENOM, SELENOO, SEMA3E, SEMA7A, SEPTIN5, SERPIND1, SETD6, SETMAR, SFPQ, SGPP2, SGSM2, SH2B1, SH2D5, SH3RF2, SHANK3, SHARPIN, SHB,
SHC3, SHFL, SHISA9, SIK2, SIK3, SIPA1L3, SIRT5, SLC12A5, SLC24A2, SLC2A13, SLC30A6, SLC35F1, SLC38A10, SLC39A10, SLC41A1, SLC50A1, SLC66A1, SLC9A5, SLC9A9, SLMAP, SMAD4, SMAP2, SMARCD1, SMARCD3, SMC1A,
SMG5, SMG7, SMG9, SMIM1, SMIM14, SMIM29, SMIM35, SMYD5, SNAPC2, SNAPC4, SNAPC5, SNCA, SNPH, SNRNP70, SNRPA, SNW1, SNX15, SNX27, SORBS1, SORCS2, SPA17, SPAG1, SPATA2L, SPNS1, SPOCK3,
SPRED1, SPRTN, SPTB, SREBF2, SRGAP1, SRM, SRP72, SRPK1, SRPK2, SRPRA, SRRM2, SRRM3, SRRT, SRSF4, SSU72, ST13, ST13P4, ST13P5, ST3GAL3, ST3GAL4, ST8SIA2, ST8SIA3, STARD10, STARD3NL, STIM1,
STK11, STK16, STK25, STMN4, STRIT1, STX1A, SUDS3, SUGT1, SUPT4H1, SYBU, SYMPK, SYNDIG1, SYNDIG1L, SYNGAP1, SYNPO2, SYTL5, TACC1, TACO1, TAFA5, TAGLN3, TALDO1, TARDBP, TBC1D10A, TBC1D23, TBC1D4,
TBC1D8, TBCC, TBL1X, TBL1Y, TCAF1, TCEA1, TCEAL3, TCEAL5, TCF25, TCF7, TCF7L1, TCOF1, TDRD7, TECPR1, TEF, TESC, TESK1, TEX2, THAP1, THOC5, THOC6, THOP1, THPO, THRA, THRAP3,
THRB, TIAM2, TIMM13, TIMM44, TLE5, TLN2, TM9SF4, TMBIM6, TMEM106C, TMEM109, TMEM131L, TMEM143, TMEM154, TMEM158, TMEM198, TMEM205, TMEM208, TMEM258, TMEM59, TMEM94, TMF1, TNIP1, TNPO3, TOR1A, TPM2,
TRA2A, TRIM11, TRIM27, TRIM37, TRIM46, TRIM62, TRIM9, TRMT10A, TRMT5, TRMT61A, TRPC1, TRPC4AP, TSBP1, TSHZ2, TSLIG1, TSPAN33, TSPAN5, TSPAN7, TSPYL1, TSPYL5, TSPYL6, TTC12, TTC3, TTC4, TTC7A,
TTL, TUBA4A, TUBB3, TUBG1, TUBG2, TUFM, TUFT1, TUSC3, TUT1, TWF2, TXLNA, TXNL4A, TXNL4B, TYSND1, U2AF1L4, U2AF2, UBA52, UBAC2, UBALD1, UBB, UBC, UBE2B, UBE2G2, UBL3, UBQLN1,
UBQLN4, UBTF, UBXN6, UGGT1, UNC13A, UNC79, UPF1, UPF2, UQCC1, USF1, USP1, USP10, USP19, USP33, USP5, UTP23, UTP25, UTRN, UXT, VAPB, VMP1, VPS26B, VPS53, VRK1, VTI1B,
WARS1, WASF1, WDR13, WDR4, WIPF2, WIPF3, WIPI2, WNK4, WNT7A, WNT8B, XAB2, XRCC1, XRCC6, XTBD1, XXYLT1, YARS1, YBX1, YIPF2, YPEL2, ZBTB11, ZBTB14, ZBTB17, ZBTB7A, ZBTB8A, ZC3H7B,
ZCWPW1, ZDHHC14, ZFAND2B, ZFHX2, ZFPM1, ZFYVE28, ZMAT4, ZMIZ2, ZMYM3, ZMYND8, ZNF121, ZNF236, ZNF267, ZNF277, ZNF287, ZNF428, ZNF444, ZNF45, ZNF467, ZNF513, ZNF653, ZNF706, ZNF746, ZNF804A, ZNF821,
ZNF836, ZNF841, ZNFX1, ZRANB2, ZSCAN26, ZSWIM4, ZSWIM5, ZSWIM6, ZSWIM8, ZW10
